# CPC006 HT29 24H-parbendazole-0.31

Organism: Homo sapiens
Source: Enrichr library LINCS L1000 Chem Pert
Set type: genes differentially expressed after treatment with a drug or compound
Resource: https://clue.io/

Up-regulated or higher (101):
- RABEPK (Rab9 effector protein with kelch motifs)
- CTDSPL (CTD small phosphatase like)
- NBR1 (NBR1 autophagy cargo receptor)
- CTBP2 (C-terminal binding protein 2)
- EPOR (erythropoietin receptor)
- PSG3 (pregnancy specific beta-1-glycoprotein 3)
- NR3C1 (nuclear receptor subfamily 3 group C member 1)
- LINC00574 (long independently transcribed non-coding RNA 574)
- ITGB2 (integrin subunit beta 2)
- OXCT1 (3-oxoacid CoA-transferase 1)
- ATF7IP (activating transcription factor 7 interacting protein)
- LRFN4 (leucine rich repeat and fibronectin type III domain containing 4)
- CPN2 (carboxypeptidase N subunit 2)
- ARG2 (arginase 2)
- EFCAB11 (EF-hand calcium binding domain 11)
- CASP6 (caspase 6)
- ABCF2 (ATP binding cassette subfamily F member 2)
- ZNF512B (zinc finger protein 512B)
- BMAL1 (basic helix-loop-helix ARNT like 1)
- ETV5 (ETS variant transcription factor 5)
- ASMTL-AS1 (ASMTL antisense RNA 1)
- DCAF7 (DDB1 and CUL4 associated factor 7)
- LDLRAP1 (low density lipoprotein receptor adaptor protein 1)
- RASGRP2 (RAS guanyl releasing protein 2)
- KRT4 (keratin 4)
- CYP2R1 (cytochrome P450 family 2 subfamily R member 1)
- MAP2K2 (mitogen-activated protein kinase kinase 2)
- MTMR7 (myotubularin related protein 7)
- SLC14A2 (solute carrier family 14 member 2)
- CDX4 (caudal type homeobox 4)
- EPAS1 (endothelial PAS domain protein 1)
- PMM2 (phosphomannomutase 2)
- RPN1 (ribophorin I)
- AQP5 (aquaporin 5)
- APBA1 (amyloid beta precursor protein binding family A member 1)
- C6orf120 (chromosome 6 open reading frame 120)
- PDHX (pyruvate dehydrogenase complex component X)
- MEIS3P1 (Meis homeobox 3 pseudogene 1)
- ACSL5 (acyl-CoA synthetase long chain family member 5)
- NPPB (natriuretic peptide B)
- TFDP1 (transcription factor Dp-1)
- HROB (homologous recombination factor with OB-fold)
- AIMP2 (aminoacyl tRNA synthetase complex interacting multifunctional protein 2)
- VASP (vasodilator stimulated phosphoprotein)
- BLOC1S1 (biogenesis of lysosomal organelles complex 1 subunit 1)
- ITGA4 (integrin subunit alpha 4)
- GUCY1A1 (guanylate cyclase 1 soluble subunit alpha 1)
- ADAM12 (ADAM metallopeptidase domain 12)
- OGFOD1 (2-oxoglutarate and iron dependent oxygenase domain containing 1)
- NR3C2 (nuclear receptor subfamily 3 group C member 2)
- GNL3LP1 (G protein nucleolar 3 like pseudogene 1)
- NFX1 (nuclear transcription factor, X-box binding 1)
- HNF4A (hepatocyte nuclear factor 4 alpha)
- ABR (ABR activator of RhoGEF and GTPase)
- HTR3A (5-hydroxytryptamine receptor 3A)
- BMP10 (bone morphogenetic protein 10)
- BRAP (BRCA1 associated protein)
- STAT1 (signal transducer and activator of transcription 1)
- PPARD (peroxisome proliferator activated receptor delta)
- FHL1 (four and a half LIM domains 1)
- CDC40 (cell division cycle 40)
- PIGB (phosphatidylinositol glycan anchor biosynthesis class B)
- ACOT7 (acyl-CoA thioesterase 7)
- ERG (ETS transcription factor ERG)
- GPRASP3 (G protein-coupled receptor associated sorting protein family member 3)
- C1orf35 (chromosome 1 open reading frame 35)
- HR44
- SGF29 (SAGA complex associated factor 29)
- LONP2 (lon peptidase 2, peroxisomal)
- AOX1 (aldehyde oxidase 1)
- CSK (C-terminal Src kinase)
- KCNF1 (potassium voltage-gated channel modifier subfamily F member 1)
- EIF4ENIF1 (eukaryotic translation initiation factor 4E nuclear import factor 1)
- ADAM17 (ADAM metallopeptidase domain 17)
- PHKA1 (phosphorylase kinase regulatory subunit alpha 1)
- ASB9 (ankyrin repeat and SOCS box containing 9)
- ANXA11 (annexin A11)
- FPR2 (formyl peptide receptor 2)
- EZR (ezrin)
- ARIH1 (ariadne RBR E3 ubiquitin protein ligase 1)
- ATP6V0C (ATPase H+ transporting V0 subunit c)
- CLDN15 (claudin 15)
- HLA-B (major histocompatibility complex, class I, B)
- DMWD (DM1 locus, WD repeat containing)
- SH3BP5 (SH3 domain binding protein 5)
- PDK3 (pyruvate dehydrogenase kinase 3)
- ANGEL2 (angel homolog 2)
- IMPG1 (interphotoreceptor matrix proteoglycan 1)
- IVD (isovaleryl-CoA dehydrogenase)
- NCR3 (natural cytotoxicity triggering receptor 3)
- CENPS (centromere protein S)
- NTRK2 (neurotrophic receptor tyrosine kinase 2)
- INPP5D (inositol polyphosphate-5-phosphatase D)
- PPP1R14B (protein phosphatase 1 regulatory inhibitor subunit 14B)
- PRPF18 (pre-mRNA processing factor 18)
- CCDC170 (coiled-coil domain containing 170)
- TCERG1 (transcription elongation regulator 1)
- CYP51A1 (cytochrome P450 family 51 subfamily A member 1)
- HLA-DRB6 (major histocompatibility complex, class II, DR beta 6 (pseudogene))
- SPATA6 (spermatogenesis associated 6)
- TBXA2R (thromboxane A2 receptor)

Down-regulated or lower (182):
ABCF2 ACO2 ACOX1 ACOX3 ACTB ADAMTS7 AKAP13 ALDH9A1 ALDOA ALX1 AMD1 AMPD3 ANO10 ANPEP APMAP APPBP2 ARHGAP28 ARID5B ARIH2 ASPH ATF4 ATP5MJ ATP5PF AURKA B3GALT1
BBLN BLK BLTP1 BNC2 BPHL BZW1 CA12 CA14 CA4 CACNA1D CACNG5 CALCRL CALU CAPRIN1 CASKIN2 CASP10 CCL5 CCPG1 CCR9 CD58 CDC14B CDC16 CDH9 CDK4 CDT1
CENPN CEP97 CES3 CHKB CHRNA5 CLDN11 CLEC16A CLEC1B CLEC4A CLPP CLTC CMKLR1 CNOT4 CNTLN COA1 COLGALT2 COPS2 COPS7B COPS8 COPZ2 CTRL CTTN DCK DCP1A DDR2
DDX3X DEFB1 DET1 DICER1 DNAI2 DOP1A DPF2 DUSP3 DUT DYNC2LI1 DZIP1 EBF2 EDA EHMT1 ELAC1 ENPP1 EPHA3 EPHB2 ESR1 FBXO9 FBXW10B FLJ42627 FMO2 FMO5 FOLH1
FRK FXYD3 GLP2R GM2A GNAS GPLD1 GPX1 HDAC6 HDGFL3 HLA-DMB HLA-DRA HSP90B1 HSPB1 HSPH1 IGFBP1 IL1A IL1R2 ING1 IQGAP1 IRF5 ITGB3 KAT6A KCNMA1 KHDRBS1 KIF14
KLHL35 LAGE3 LAP3 LDAH LSR MELK MLF1 MTCL1 MYDGF MYL9 NALF2 NENF NNT NOS3 NPR2 NPY4R NR2F6 NREP NRIP3 NSUN6 ODAD2 PGRMC1 PNLIPRP2 PPFIA1 PRELP
PTK2B PTPRC RARB RBM15B RBM6 RECK REEP5 RHOV SATB2 SPAG7 ST3GAL6 STK17A SYPL1 TDRD3 TM9SF1 TM9SF3 TMCO1 TMEM230 TNIP1 TOPBP1 TP53BP1 TSPAN3 TXNL4B WASF3 WNT6
YRDC ZNF10 ZNF451 ZNF586 ZNF813 ZNF83 ZNF862
